Gene set: CPC013 MCF7 24H-BRD-K99616396-10.0
Species: Homo sapiens
Database: Enrichr library LINCS L1000 Chem Pert
Set type: genes differentially expressed after treatment with a drug or compound
Resource: https://clue.io/

Up-regulated or higher (69):
- ABCF1 (ATP binding cassette subfamily F member 1)
- ADRA1A (adrenoceptor alpha 1A)
- AMDHD2 (amidohydrolase domain containing 2)
- ARF4 (ARF GTPase 4)
- ATRAID (all-trans retinoic acid induced differentiation factor)
- B3GALT2 (beta-1,3-galactosyltransferase 2)
- BAHCC1 (BAH domain and coiled-coil containing 1)
- BAZ2A (bromodomain adjacent to zinc finger domain 2A)
- BBS4 (Bardet-Biedl syndrome 4)
- BCKDHB (branched chain keto acid dehydrogenase E1 subunit beta)
- BCLAF1 (BCL2 associated transcription factor 1)
- BUB1 (BUB1 mitotic checkpoint serine/threonine kinase)
- CAV2 (caveolin 2)
- CCDC170 (coiled-coil domain containing 170)
- CDH10 (cadherin 10)
- CDK17 (cyclin dependent kinase 17)
- CHD8 (chromodomain helicase DNA binding protein 8)
- CHRNA4 (cholinergic receptor nicotinic alpha 4 subunit)
- COL2A1 (collagen type II alpha 1 chain)
- CYP3A43 (cytochrome P450 family 3 subfamily A member 43)
- CYP51A1 (cytochrome P450 family 51 subfamily A member 1)
- DHX9 (DExH-box helicase 9)
- DNASE1L1 (deoxyribonuclease 1 like 1)
- DTNB (dystrobrevin beta)
- FAM50A (family with sequence similarity 50 member A)
- FDFT1 (farnesyl-diphosphate farnesyltransferase 1)
- GNL3L (G protein nucleolar 3 like)
- HEBP1 (heme binding protein 1)
- HLA-DRA (major histocompatibility complex, class II, DR alpha)
- HLF (HLF transcription factor, PAR bZIP family member)
- HLTF (helicase like transcription factor)
- IL16 (interleukin 16)
- KLHL21 (kelch like family member 21)
- LAMB4 (laminin subunit beta 4)
- LHX2 (LIM homeobox 2)
- LMO4 (LIM domain only 4)
- MTMR8 (myotubularin related protein 8)
- NPRL2 (NPR2 like, GATOR1 complex subunit)
- NQO2 (N-ribosyldihydronicotinamide:quinone dehydrogenase 2)
- NSUN5P1 (NSUN5 pseudogene 1)
- OPRM1 (opioid receptor mu 1)
- OTOF (otoferlin)
- PIGB (phosphatidylinositol glycan anchor biosynthesis class B)
- POLR1HASP (POLR1H antisense, pseudogene)
- PROS1 (protein S)
- RREB1 (ras responsive element binding protein 1)
- SH3BP5 (SH3 domain binding protein 5)
- SLC26A1 (solute carrier family 26 member 1)
- TMT1A (thiol methyltransferase 1A)
- VAC14 (VAC14 component of PIKFYVE complex)
- ZNF443 (zinc finger protein 443)
- ZNF783 (zinc finger protein 783)
- ZNF787 (zinc finger protein 787)
- ZNF79 (zinc finger protein 79)
- ZNF839 (zinc finger protein 839)
- ZNF84 (zinc finger protein 84)
- ZNF93 (zinc finger protein 93)
- ZNHIT1 (zinc finger HIT-type containing 1)
- ZNHIT2 (zinc finger HIT-type containing 2)
- ZNHIT3 (zinc finger HIT-type containing 3)
- ZNHIT6 (zinc finger HIT-type containing 6)
- ZNRF4 (zinc and ring finger 4)
- ZP2 (zona pellucida glycoprotein 2)
- ZPBP (zona pellucida binding protein)
- ZRSR2 (zinc finger CCCH-type, RNA binding motif and serine/arginine rich 2)
- ZSCAN12 (zinc finger and SCAN domain containing 12)
- ZSCAN16 (zinc finger and SCAN domain containing 16)
- ZYX (zyxin)
- ZZEF1 (zinc finger ZZ-type and EF-hand domain containing 1)

Down-regulated or lower (84):
ABCG1, ABI2, ABI3BP, ACTB, ADAMTS7, ALDH3B1, ALDOC, AMD1, ANKRD2, ARHGAP28, ARHGEF3, ATP2A3, BABAM2, BAIAP2, BBLN, BCAR3, CA12, CACNA1D, CALCRL, CAPN3, CBLL1, CD3G, CD4, CDK16, CDKN1A,
CES3, CLEC16A, CNOT4, CNTN2, CUL5, DCAF11, DECR1, DHX9, DMPK, DNAJA2, DPF2, DUSP3, DYNLL1, E2F4, EDF1, ERBB2, ETAA1, FBXL8, FCAR, FERMT2, FLOT1, FLT1, FOLH1, FOXN1, FRZB,
GABBR2, GAR1, GATA4, GPR161, GREM2, HLF, IL17RC, IPPK, KCND3, KHDC4, KIF14, KLHL27, LAGE3, LARP1, LBR, LSR, MNAT1, MOG, MTCL1, MYL9, P2RY13, PATJ, PGGHG, PLA2G2E, POP4,
PPFIBP2, PPIA, RTN3, SYPL1, TM9SF3, TMEM109, TOPBP1, ZNF132, ZNF586
